Gene set: Doxycycline (monohydrate)_HEC-1-A
Species: Homo sapiens
Database: Harmonizome dataset Tahoe Therapeutics Tahoe 100M Perturbation Atlas
Description: Doxycycline (monohydrate) perturbation in HEC-1-A cell line (Tahoe Therapeutics)
Set type: drug perturbation
Association: gene-drug perturbation associations by differential expression of gene following drug perturbation
Measurement: gene expression by RNA-seq

Increased expression (100):
- TBL1XR1 (TBL1X/Y related 1)
- ELF3 (E74 like ETS transcription factor 3)
- ZNF292 (zinc finger protein 292)
- PPP2R2A (protein phosphatase 2 regulatory subunit Balpha)
- FXR1 (FMR1 autosomal homolog 1)
- HSP90AA1 (heat shock protein 90 alpha family class A member 1)
- FTH1 (ferritin heavy chain 1)
- KMT2E (lysine methyltransferase 2E (inactive))
- CTNNB1 (catenin beta 1)
- FHIP1A (FHF complex subunit HOOK interacting protein 1A)
- LRRFIP2 (LRR binding FLII interacting protein 2)
- WAC (WW domain containing adaptor with coiled-coil)
- ERO1A (endoplasmic reticulum oxidoreductase 1 alpha)
- CCNL1 (cyclin L1)
- MATR3 (matrin 3)
- UGCG (UDP-glucose ceramide glucosyltransferase)
- SNX9 (sorting nexin 9)
- NAMPT (nicotinamide phosphoribosyltransferase)
- DHX9 (DExH-box helicase 9)
- APP (amyloid beta precursor protein)
- PUM1 (pumilio RNA binding family member 1)
- DHX15 (DEAH-box helicase 15)
- NCKAP1 (NCK associated protein 1)
- BHLHE40 (basic helix-loop-helix family member e40)
- POTEF (POTE ankyrin domain family member F)
- HNRNPA2B1 (heterogeneous nuclear ribonucleoprotein A2/B1)
- SMAD3 (SMAD family member 3)
- MYH9 (myosin heavy chain 9)
- RAD23B (RAD23 nucleotide excision repair protein B)
- ACTR3 (actin related protein 3)
- PKM (pyruvate kinase M1/2)
- DYRK1A (dual specificity tyrosine phosphorylation regulated kinase 1A)
- PCBP2 (poly(rC) binding protein 2)
- LUC7L3 (LUC7 like 3 pre-mRNA splicing factor)
- RNF145 (ring finger protein 145)
- PRRC2C (proline rich coiled-coil 2C)
- KDM6A (lysine demethylase 6A)
- NFKBIA (NFKB inhibitor alpha)
- TOP2A (DNA topoisomerase II alpha)
- EEF2 (eukaryotic translation elongation factor 2)
- HNRNPU (heterogeneous nuclear ribonucleoprotein U)
- DIAPH1 (diaphanous related formin 1)
- PTP4A2 (protein tyrosine phosphatase 4A2)
- USP3 (ubiquitin specific peptidase 3)
- SPAG9 (sperm associated antigen 9)
- AFDN (afadin, adherens junction formation factor)
- MKLN1 (muskelin 1)
- NFKB1 (nuclear factor kappa B subunit 1)
- WDR43 (WD repeat domain 43)
- ABTB2 (ankyrin repeat and BTB domain containing 2)
- YWHAE (tyrosine 3-monooxygenase/tryptophan 5-monooxygenase activation protein epsilon)
- RYBP (RING1 and YY1 binding protein)
- TRA2A (transformer 2 alpha homolog)
- USP9X (ubiquitin specific peptidase 9 X-linked)
- RBM39 (RNA binding motif protein 39)
- MIER1 (MIER1 transcriptional regulator)
- PTK2 (protein tyrosine kinase 2)
- MEF2A (myocyte enhancer factor 2A)
- TNIP1 (TNFAIP3 interacting protein 1)
- SPOPL (speckle type BTB/POZ protein like)
- VAPA (VAMP associated protein A)
- ACTN4 (actinin alpha 4)
- TRA2B (transformer 2 beta homolog)
- QKI (QKI, KH domain containing RNA binding)
- SET (SET nuclear proto-oncogene)
- FLNA (filamin A)
- ADAM9 (ADAM metallopeptidase domain 9)
- TCERG1 (transcription elongation regulator 1)
- GPRC5A (G protein-coupled receptor class C group 5 member A)
- CNOT4 (CCR4-NOT transcription complex subunit 4)
- EPS8 (EGFR pathway substrate 8, signaling adaptor)
- ZNF207 (zinc finger protein 207)
- TOP2B (DNA topoisomerase II beta)
- SMG7 (SMG7 nonsense mediated mRNA decay factor)
- CDC73 (cell division cycle 73)
- TNFAIP2 (TNF alpha induced protein 2)
- PPP2CA (protein phosphatase 2 catalytic subunit alpha)
- SEPTIN7 (septin 7)
- RPS2 (ribosomal protein S2)
- ANP32B (acidic nuclear phosphoprotein 32 family member B)
- YWHAZ (tyrosine 3-monooxygenase/tryptophan 5-monooxygenase activation protein zeta)
- EIF4G2 (eukaryotic translation initiation factor 4 gamma 2)
- PSMD14 (proteasome 26S subunit, non-ATPase 14)
- HNRNPC (heterogeneous nuclear ribonucleoprotein C)
- TPM3 (tropomyosin 3)
- ANXA11 (annexin A11)
- RASA2 (RAS p21 protein activator 2)
- PTMA (prothymosin alpha)
- UBQLN1 (ubiquilin 1)
- HNRNPD (heterogeneous nuclear ribonucleoprotein D)
- NPEPPS (aminopeptidase puromycin sensitive)
- FAM168A (family with sequence similarity 168 member A)
- PACSIN2 (protein kinase C and casein kinase substrate in neurons 2)
- RLF (RLF zinc finger)
- HNRNPH3 (heterogeneous nuclear ribonucleoprotein H3)
- NRIP1 (nuclear receptor interacting protein 1)
- ANKRD28 (ankyrin repeat domain 28)
- PER1 (period circadian regulator 1)
- RPS6 (ribosomal protein S6)
- CLDN4 (claudin 4)

Decreased expression (100):
HSPA5, HSP90B1, MT2A, LIMCH1, SIPA1L3, CANX, CREB5, DLC1, ZBTB20, TTC3, PAX8, GOLGA4, EGFR, BICD1, ANKHD1, FLNB, GFPT1, FNIP1, FTL, SBF2, MBD5, TAS2R14, SEC24D, CDK13, MAML2,
MBNL2, GOLGB1, IGFBP3, LRRFIP1, TPT1, PDIA5, TNIK, LAMC2, ARHGAP29, MINDY2, RHEX, BRIP1, KAZN, TMSB4X, DCBLD2, N4BP2L2, NFX1, VCAN, DSCAML1, FRAS1, ARHGEF10, SSH2, LARP1B, GCC2, RPS6KA2,
HDLBP, P4HA1, HMGA2, DOCK3, LDHA, CALR, PATJ, CCDC138, DOCK4, EXOC4, PTPN4, CDK12, COPB1, LMAN1, NUFIP2, ARHGEF28, IARS1, DLG1, MYL12A, LARS1, COA1, PHLDB2, SEC31A, ATG7, NSRP1,
EIF1, LITAF, PSD3, HERC4, RBMS3, GTF2IRD1, CHD9, FER, SPDYA, GNL3, SLC7A11, THOC2, HKDC1, CTNNA1, MCTP1, RABGEF1, NR6A1, BIRC6, NDUFAF2, AGAP1, ARFGEF3, TASOR2, SEC63, PARP4, ZNF609
